# ZNF746

Organism: Homo sapiens
Source: CM4AI KOLF21J CRISPRi Gene Perturbation Atlas, Harmonizome

Up-regulated genes (253):
TWNK, SLC30A4, FNDC8, FKBP1A, TGM6, SLC7A6OS, LRPAP1, ANKRD34A, GABRA6, OR8A1, PIK3C2G, EDN2, ICAM5, LRRC15, KHDC3L, LSP1, SERPINB11, GOLGA8T, SST, TSPYL4, ORM1, PLBD1, TYROBP, KCNV1, AP1AR,
ACOX2, MAPK11, TBC1D3I, C2CD4A, PKN1, SIRPD, FAM43B, TRIP11, BUB1B-PAK6, SLC26A9, PEAK3, PLCH2, PIP4K2A, HS1BP3, FZD1, TLE6, CFB, TIPE2, NRROS, CLEC12A, ADGRF1, POTEF, NPBWR1, NOG, GCOM1,
GPRC5D, FGD2, LOC124906892, GPRC5A, C15orf62, ABCB11, ADAM29, NKX6-2, TCAF2, CST11, ITGB2, PCDHB7, EPGN, CELF3, GFI1, CALCB, TLR4, MYH6, GPR50, LSM6, VSX1, GOLGA6A, PRKD1, PNLIPRP1, SIX6,
FPR2, LAMB4, ABLIM3, SOX1, USP11, SIRT1, LAMP5, NKPD1, PRIMPOL, SMYD5, TSPAN32, PRTN3, QNG1, ZNF750, ANGPTL4, ITIH6, GPT, PRSS41, STRIT1, CGB2, MAGEB3, OR51D1, BOP1, TYR, GNG11,
RNF126, H2AC6, C19orf67, DEFB106B, FUCA1, ADAD2, CCDC89, MUC22, SSMEM1, FOXD1, SLC25A31, ADAM20, SOWAHA, TTF2, VWCE, LOC124906010, PHYHIPL, AMER2, UBQLN3, GRIFIN, CHRFAM7A, GALNS, DNAJC22, ROPN1L, F7,
SIX2, TMED8, HBG2, KCNN4, TBCB, TMPRSS15, HMX3, SLC25A41, MAS1, PTTG2, RNF224, SPATA4, EIF2S3B, IRF3, NTRK1, OR2I1, CIB4, KCNH4, TRAPPC6B, PLEK2, HIGD2B, ASB15, RASAL3, ZNF366, RFX6,
GID8, PEAR1, TMOD4, GYPC, RGS6, CHAT, ACTB, IRAK4, RTL6, KCNK18, CNGB1, ATOH1, MSX2, CLDN2, TUBA8, ZAR1L, CHRNA10, ARMC9, POPDC2, NUPR1, FGF17, MAP1S, ATP6V0D2, H2BK1, PKD2L1,
ASB4, HCRTR2, SAMD15, LOC124902436, FSIP1, TNFRSF19, HPGDS, DNASE2B, C1orf122, TMEM88, MISP, AICDA, AOC3, WWC3, TIGIT, SERPINB3, P2RY2, RIIAD1, ROPN1B, SSTR5, KDM4B, VCX, NCKAP5L, MST1, ANKRD20A1,
NPAP1, TEX19, SCN2B, ARMC2, DOK2, CTNNA1, MSMP, CATIP, SSUH2, TSPYL5, LYL1, EXD2, MCUR1, CLEC6A, PKMYT1, CLDN16, ADAMTS1, TBC1D3L, ERCC3, RAMACL, OR6B1, SH2D1B, TMEM25, ELF2, CD22,
MDH2, POF1B, DDI2, HACL2, SPTLC2, EEF1B2, TTR, TLX2, YIPF7, ADRA1B, HLF, ZNF213, GATA3, NPHS2, MMP16, ROBO4, ERVK3-1, ASB14, CMPK2, SLX1A, IGFL4, ZNF45, OPN5, RAG2, VN1R1,
MPZL3, SSH1, BARX2
